BB-69-WN73_0.01uM
Homo sapiens, Harmonizome dataset NIBR DRUG-seq U2OS MoA Box Gene Expression Profiles

Dose=0.01uM, [(3R)-1-[2-(1,2-oxazol-3-ylamino)-2-oxoethyl]-1-azoniabicyclo[2.2.2]octan-3-yl] 2-hydroxy-2,2-diphenylacetate, Muscarinic M3 Antagonists;Muscarinic M1 Antagonists;Muscarinic M2 Antagonists targeting CHRM3 (Novartis, 24748257)

Link: https://pubchem.ncbi.nlm.nih.gov/compound/24748257
Set type: drug perturbation
Association: gene-drug perturbation associations by differential expression of gene following drug perturbation
Measurement: gene expression by RNA-seq

Increased expression (36):
- LSM7 (LSM7 homolog, U6 small nuclear RNA and mRNA degradation associated)
- MRPL14 (mitochondrial ribosomal protein L14)
- DDTL (D-dopachrome tautomerase like)
- DPM3 (dolichyl-phosphate mannosyltransferase subunit 3, regulatory)
- ADH1C (alcohol dehydrogenase 1C (class I), gamma polypeptide)
- TSPO (translocator protein)
- RPS28 (ribosomal protein S28)
- TRMT112 (tRNA methyltransferase activator subunit 11-2)
- TIMM8B (translocase of inner mitochondrial membrane 8 homolog B)
- RPS18 (ribosomal protein S18)
- CLTA (clathrin light chain A)
- UBB (ubiquitin B)
- HSPB1 (heat shock protein family B (small) member 1)
- LGALS1 (galectin 1)
- APRT (adenine phosphoribosyltransferase)
- TBCB (tubulin folding cofactor B)
- NNMT (nicotinamide N-methyltransferase)
- NDUFA11 (NADH:ubiquinone oxidoreductase subunit A11)
- ANXA2 (annexin A2)
- PFN1 (profilin 1)
- RPS5 (ribosomal protein S5)
- FRG2 (FSHD region gene 2)
- TUBB2A (tubulin beta 2A class IIa)
- PSMD12 (proteasome 26S subunit, non-ATPase 12)
- RPL35 (ribosomal protein L35)
- CD63 (CD63 molecule)
- COX6B1 (cytochrome c oxidase subunit 6B1)
- CDC20 (cell division cycle 20)
- COX6A1 (cytochrome c oxidase subunit 6A1)
- RNF181 (ring finger protein 181)
- MRPL13 (mitochondrial ribosomal protein L13)
- NDUFA3 (NADH:ubiquinone oxidoreductase subunit A3)
- RPS21 (ribosomal protein S21)
- RPL28 (ribosomal protein L28)
- S100A2 (S100 calcium binding protein A2)
- LMNA (lamin A/C)

Decreased expression (2):
SMOX RB1CC1
